CPC008 HEPG2 6H-vu0410183-2-10.0
Homo sapiens, Enrichr library LINCS L1000 Chem Pert

Set type: genes differentially expressed after treatment with a drug or compound
Resource: https://clue.io/

Up-regulated or higher (113):
AASS, ABCA4, ACACA, ACSBG1, ACTL7B, ACVR1, ADAMTS8, ADCY2, ADH5, AK2, AKR1B1, ALPL, ANXA4, APC2, APOE, APOO, ARFGAP1, ARHGAP33, ARHGAP35, ARL4C, ATP11A, ATP6V1C1, BAP1, BCLAF1, BEX4,
BIRC2, BPESC1, BRAP, CA4, CACNG5, CANX, CAPG, CARMIL1, CASP1, CCR9, CD300A, CEP170, CEP57, CEP72, CEP76, CEP85, CETN1, CHD7, CHMP3, CHRNA9, CLCA2, COLGALT2, COQ8A, CREB1, CRKL,
CTBP1, CUL4A, CYP4A11, DEFB1, DKK3, DRAM1, EDDM3B, EN1, ERAL1, FAH, FAIM, FBL, FDFT1, FMO2, GABRB3, GADD45B, GAR1, GHR, GRN, GTF2H3, GTF3C2, HDAC6, HEMK1, HIGD1B, HIGD2A,
HLA-DRA, HNF4G, IQCH, ITGB3BP, JPT2, KIF5C, LAP3, LASP1, LEPR, MFNG, NKAPD1, NOL3, NOSIP, PGRMC1, PLCE1, PPARG, PPID, PSMB8, PTK2B, PYCR1, RAC2, REG1CP, RHOA, RHOV, SASH3,
SH3BP5, SIRT3, SLC2A6, SLC5A6, SUB1, TAF4, TCP11L1, TLCD3A, TNFRSF11B, UTP14A, XRCC4, ZC3H7B, ZNF355P

Down-regulated or lower (34):
- ABHD2 (abhydrolase domain containing 2, acylglycerol lipase)
- AGGF1 (angiogenic factor with G-patch and FHA domains 1)
- ASB1 (ankyrin repeat and SOCS box containing 1)
- ATRX (ATRX chromatin remodeler)
- CALCRL (calcitonin receptor like receptor)
- CASKIN2 (CASK interacting protein 2)
- CCL19 (C-C motif chemokine ligand 19)
- CD86 (CD86 molecule)
- CFAP410 (cilia and flagella associated protein 410)
- CHST3 (carbohydrate sulfotransferase 3)
- DAXX (death domain associated protein)
- DLK2 (delta like non-canonical Notch ligand 2)
- EGFR (epidermal growth factor receptor)
- EPS8 (EGFR pathway substrate 8, signaling adaptor)
- ETF1 (eukaryotic translation termination factor 1)
- GGNBP2 (gametogenetin binding protein 2)
- HSPA13 (heat shock protein family A (Hsp70) member 13)
- ICAM3 (intercellular adhesion molecule 3)
- IFNA2 (interferon alpha 2)
- IL16 (interleukin 16)
- JADE2 (jade family PHD finger 2)
- KCNK7 (potassium two pore domain channel subfamily K member 7)
- LAX1 (lymphocyte transmembrane adaptor 1)
- LSR (lipolysis stimulated lipoprotein receptor)
- MYL9 (myosin light chain 9)
- NFIB (nuclear factor I B)
- NPBWR2 (neuropeptides B and W receptor 2)
- OXCT1 (3-oxoacid CoA-transferase 1)
- PLA2G2E (phospholipase A2 group IIE)
- PMP22 (peripheral myelin protein 22)
- PSMD10 (proteasome 26S subunit, non-ATPase 10)
- RASA1 (RAS p21 protein activator 1)
- RNPS1 (RNA binding protein with serine rich domain 1)
- TIMM17B (translocase of inner mitochondrial membrane 17B)
